Organism: Homo sapiens
Source: Harmonizome dataset Tahoe Therapeutics Tahoe 100M Perturbation Atlas
Set type: drug perturbation
Association: gene-drug perturbation associations by differential expression of gene following drug perturbation
Measurement: gene expression by RNA-seq

Increased expression (100):
- FTL (ferritin light chain)
- HSP90AB1 (heat shock protein 90 alpha family class B member 1)
- FAM13A (family with sequence similarity 13 member A)
- MT2A (metallothionein 2A)
- GBE1 (1,4-alpha-glucan branching enzyme 1)
- HILPDA (hypoxia inducible lipid droplet associated)
- SDK1 (sidekick cell adhesion molecule 1)
- VIM (vimentin)
- LDHA (lactate dehydrogenase A)
- TMSB10 (thymosin beta 10)
- PTMA (prothymosin alpha)
- PDIA3 (protein disulfide isomerase family A member 3)
- P4HB (prolyl 4-hydroxylase subunit beta)
- NDRG1 (N-myc downstream regulated 1)
- HELZ (helicase with zinc finger)
- SLC2A1 (solute carrier family 2 member 1)
- ERO1A (endoplasmic reticulum oxidoreductase 1 alpha)
- ENO1 (enolase 1)
- P4HA1 (prolyl 4-hydroxylase subunit alpha 1)
- KCNMA1 (potassium calcium-activated channel subfamily M alpha 1)
- TIMP3 (TIMP metallopeptidase inhibitor 3)
- DDIT4 (DNA damage inducible transcript 4)
- CALR (calreticulin)
- FHIP1A (FHF complex subunit HOOK interacting protein 1A)
- TOP2A (DNA topoisomerase II alpha)
- RPLP2 (ribosomal protein lateral stalk subunit P2)
- PKM (pyruvate kinase M1/2)
- NFE2L1 (NFE2 like bZIP transcription factor 1)
- RPS3 (ribosomal protein S3)
- EYA1 (EYA transcriptional coactivator and phosphatase 1)
- SLC2A3 (solute carrier family 2 member 3)
- B2M (beta-2-microglobulin)
- RPS12 (ribosomal protein S12)
- HSP90AA1 (heat shock protein 90 alpha family class A member 1)
- MXI1 (MAX interactor 1, dimerization protein)
- PLOD2 (procollagen-lysine,2-oxoglutarate 5-dioxygenase 2)
- SRP54 (signal recognition particle 54)
- KMT2E (lysine methyltransferase 2E (inactive))
- ZNF395 (zinc finger protein 395)
- UBA6 (ubiquitin like modifier activating enzyme 6)
- GNPDA1 (glucosamine-6-phosphate deaminase 1)
- FTH1 (ferritin heavy chain 1)
- HYOU1 (hypoxia up-regulated 1)
- HSP90B1 (heat shock protein 90 beta family member 1)
- RBPJ (recombination signal binding protein for immunoglobulin kappa J region)
- RNF220 (ring finger protein 220)
- PLIN2 (perilipin 2)
- RPS8 (ribosomal protein S8)
- ENO2 (enolase 2)
- ANLN (anillin, actin binding protein)
- PDK3 (pyruvate dehydrogenase kinase 3)
- RPL37A (ribosomal protein L37a)
- BNIP3L (BCL2 interacting protein 3 like)
- TPI1 (triosephosphate isomerase 1)
- RPS17 (ribosomal protein S17)
- CCNL1 (cyclin L1)
- CDK19 (cyclin dependent kinase 19)
- SETD5 (SET domain containing 5)
- HERC3 (HECT and RLD domain containing E3 ubiquitin protein ligase 3)
- MYOF (myoferlin)
- PFKFB4 (6-phosphofructo-2-kinase/fructose-2,6-biphosphatase 4)
- RPL7A (ribosomal protein L7a)
- BNIP3 (BCL2 interacting protein 3)
- CENPF (centromere protein F)
- YEATS2 (YEATS domain containing 2)
- GOLGA4 (golgin A4)
- RPL7 (ribosomal protein L7)
- KTN1 (kinectin 1)
- ADM (adrenomedullin)
- NAV2 (neuron navigator 2)
- ESYT2 (extended synaptotagmin 2)
- MYO1B (myosin IB)
- MCL1 (MCL1 apoptosis regulator, BCL2 family member)
- GPC6 (glypican 6)
- TXNIP (thioredoxin interacting protein)
- TPM3 (tropomyosin 3)
- LSM14A (LSM14A mRNA processing body assembly factor)
- FOSL1 (FOS like 1, AP-1 transcription factor subunit)
- MEF2A (myocyte enhancer factor 2A)
- PLAUR (plasminogen activator, urokinase receptor)
- ADAM17 (ADAM metallopeptidase domain 17)
- LIMCH1 (LIM and calponin homology domains 1)
- HOOK2 (hook microtubule tethering protein 2)
- PCBP2 (poly(rC) binding protein 2)
- RPL37 (ribosomal protein L37)
- VEGFA (vascular endothelial growth factor A)
- HMGB2 (high mobility group box 2)
- ANXA1 (annexin A1)
- SRRM2 (serine/arginine repetitive matrix 2)
- HSPA9 (heat shock protein family A (Hsp70) member 9)
- ANXA2 (annexin A2)
- SQSTM1 (sequestosome 1)
- RPS2 (ribosomal protein S2)
- HNRNPDL (heterogeneous nuclear ribonucleoprotein D like)
- ANP32B (acidic nuclear phosphoprotein 32 family member B)
- RAB6A (RAB6A, member RAS oncogene family)
- FAM162A (family with sequence similarity 162 member A)
- RPL17-C18orf32 (RPL17-C18orf32 readthrough)
- RAI1 (retinoic acid induced 1)
- RPS25 (ribosomal protein S25)

Decreased expression (100):
GAPDH, NALF1, KYNU, IGFBP3, SLC7A11, CXCL8, CD44, EXT1, AHNAK, INHBA, GLIS3, FNDC3B, SEMA3A, OSMR, SMURF2, ITGA2, VCL, SIPA1L1, COL6A3, TNS3, NAMPT, SLC38A2, ASPH, NAV1, DST,
FAF1, TNNC1, ZFAND3, GNB1, ANTXR2, PTPRG, CALD1, FAM20C, HLA-B, CYP1B1, PTK2, LMAN1, HSPA5, PDLIM5, FBXL17, EIF4G3, IL6ST, FSTL1, PHF14, MTHFD1L, ACTN4, TXNRD1, WWTR1, HIBADH, TFPI,
ANKRD11, MICAL2, LYPD6B, BBS9, NAV3, ZBTB20, MYO10, CARS1, OR51B5, NABP1, TRIM56, NCOA7, MAP4K4, PDE4D, PARP14, TUSC3, LRRC49, BRIP1, GFPT2, MCTP2, MB21D2, CDK6, VEGFC, SCFD2, TNPO1,
RPL35A, FN1, TPTE, CDK14, PHLDA1, RNF213, ASH1L, IQCJ-SCHIP1, AKAP12, ATM, ANKMY1, ASAP1, ZNF804A, NIBAN1, RFX8, PTPRK, UGGT2, TENM3, IARS1, CANX, ETV6, KCNQ5, PALM2AKAP2, AOPEP, BMERB1

Set: Tetracycline (hydrochloride)_H4
Tetracycline (hydrochloride) perturbation in H4 cell line (Tahoe Therapeutics)
